Silenced gene: KIN
Species: Homo sapiens
Database: CM4AI KOLF21J CRISPRi Gene Perturbation Atlas, Harmonizome

Up-regulated genes (40):
ANKDD1B, MFSD6, HSD17B11, MAST3, GLI4, KCNJ3, FANK1, EPG5, GPR141, IRF1, LGALS1, WDR53, GOT1, KCNIP2, ZNF747, CSAD, TEX11, CLPSL2, CLBA1, POU6F1, PPM1J, TMEM59L, LURAP1, UTP25, ZNF444,
GMPR, CHD3, TUBG2, ASB2, SLC60A1, CHRDL1, LGALS3BP, RTN3, CCR10, FOXO3B, IGF2BP1, AMIGO2, ZNF567, ZNF784, FOSL1
